valproic acid-1002
Homo sapiens, Harmonizome dataset CMAP Signatures of Differentially Expressed Genes for Small Molecules

Set type: small molecule perturbation
Association: gene-small molecule associations by differential expression of gene following small molecule perturbation
Measurement: gene expression by microarray

Increased expression (98):
- ACAD10 (acyl-CoA dehydrogenase family member 10)
- ANKRD6 (ankyrin repeat domain 6)
- ARHGEF10 (Rho guanine nucleotide exchange factor 10)
- ATF7IP (activating transcription factor 7 interacting protein)
- ATN1 (atrophin 1)
- B3GNT3 (UDP-GlcNAc:betaGal beta-1,3-N-acetylglucosaminyltransferase 3)
- BICD1 (BICD cargo adaptor 1)
- CAMK2G (calcium/calmodulin dependent protein kinase II gamma)
- CCPG1 (cell cycle progression 1)
- CDH8 (cadherin 8)
- CDK13 (cyclin dependent kinase 13)
- CEP290 (centrosomal protein 290)
- CHMP6 (charged multivesicular body protein 6)
- CYLC1 (cylicin 1)
- DBF4B (DBF4B-CDC7 kinase regulatory subunit)
- EFNB3 (ephrin B3)
- EGR1 (early growth response 1)
- EHMT1 (euchromatic histone lysine methyltransferase 1)
- ERO1A (endoplasmic reticulum oxidoreductase 1 alpha)
- F2R (coagulation factor II thrombin receptor)
- FADS3 (fatty acid desaturase 3)
- FBXO38 (F-box protein 38)
- GAD1 (glutamate decarboxylase 1)
- GNG7 (G protein subunit gamma 7)
- GSK3A (glycogen synthase kinase 3 alpha)
- GUSBP3 (GUSB pseudogene 3)
- H2AX (H2A.X variant histone)
- HBS1L (HBS1 like translational GTPase)
- HIPK2 (homeodomain interacting protein kinase 2)
- HIPK3 (homeodomain interacting protein kinase 3)
- HSF2 (heat shock transcription factor 2)
- IGHG1 (immunoglobulin heavy constant gamma 1 (G1m marker))
- JAG1 (jagged canonical Notch ligand 1)
- KCNK15 (potassium two pore domain channel subfamily K member 15)
- KDELR3 (KDEL endoplasmic reticulum protein retention receptor 3)
- KDM4C (lysine demethylase 4C)
- LAMC2 (laminin subunit gamma 2)
- LOC390998
- LPP (LIM domain containing preferred translocation partner in lipoma)
- LSS (lanosterol synthase)
- MAPK13 (mitogen-activated protein kinase 13)
- METTL5 (methyltransferase 5, N6-adenosine)
- MGAT2 (alpha-1,6-mannosyl-glycoprotein 2-beta-N-acetylglucosaminyltransferase)
- MTAP (methylthioadenosine phosphorylase)
- MTRF1L (mitochondrial translation release factor 1 like)
- NDRG2 (NDRG family member 2)
- NEB (nebulin)
- NFRKB (nuclear factor related to kappaB binding protein)
- NIPAL2 (NIPA like domain containing 2)
- NR2F1 (nuclear receptor subfamily 2 group F member 1)
- NRF1 (nuclear respiratory factor 1)
- PADI1 (peptidyl arginine deiminase 1)
- PCNX1 (pecanex 1)
- PDE4DIP (phosphodiesterase 4D interacting protein)
- PHTF2 (putative homeodomain transcription factor 2)
- PIK3CB (phosphatidylinositol-4,5-bisphosphate 3-kinase catalytic subunit beta)
- PKNOX1 (PBX/knotted 1 homeobox 1)
- PLCB1 (phospholipase C beta 1)
- PLK4 (polo like kinase 4)
- PLPP3 (phospholipid phosphatase 3)
- POFUT1 (protein O-fucosyltransferase 1)
- PPIL2 (peptidylprolyl isomerase like 2)
- PPIP5K1 (diphosphoinositol pentakisphosphate kinase 1)
- PPP1R3D (protein phosphatase 1 regulatory subunit 3D)
- PTP4A3 (protein tyrosine phosphatase 4A3)
- PTPRA (protein tyrosine phosphatase receptor type A)
- RAB3IL1 (RAB3A interacting protein like 1)
- RABGAP1L (RAB GTPase activating protein 1 like)
- RALGAPA1 (Ral GTPase activating protein catalytic subunit alpha 1)
- RPL10L (ribosomal protein L10 like)
- RREB1 (ras responsive element binding protein 1)
- RRP12 (ribosomal RNA processing 12 homolog)
- SCAND2P (SCAN domain containing 2 pseudogene)
- SIPA1L3 (signal induced proliferation associated 1 like 3)
- SKP2 (S-phase kinase associated protein 2)
- SLC4A8 (solute carrier family 4 member 8)
- SMIM14 (small integral membrane protein 14)
- SNAPC3 (small nuclear RNA activating complex polypeptide 3)
- SNX13 (sorting nexin 13)
- SP1 (Sp1 transcription factor)
- SPTLC2 (serine palmitoyltransferase long chain base subunit 2)
- SSBP1 (single stranded DNA binding protein 1)
- STAT2 (signal transducer and activator of transcription 2)
- STK4 (serine/threonine kinase 4)
- TAB1 (TGF-beta activated kinase 1 (MAP3K7) binding protein 1)
- TMEM209 (transmembrane protein 209)
- TMT1A (thiol methyltransferase 1A)
- UPP1 (uridine phosphorylase 1)
- VAMP1 (vesicle associated membrane protein 1)
- VCPIP1 (valosin containing protein interacting protein 1)
- VPS50 (VPS50 subunit of EARP/GARPII complex)
- WDR33 (WD repeat domain 33)
- ZBTB33 (zinc finger and BTB domain containing 33)
- ZFHX2 (zinc finger homeobox 2)
- ZNF345 (zinc finger protein 345)
- ZNF446 (zinc finger protein 446)
- ZNF589 (zinc finger protein 589)
- ZNF639 (zinc finger protein 639)

Decreased expression (98):
- KLHDC4 (kelch domain containing 4)
- MANSC1 (MANSC domain containing 1)
- HEY2 (hes related family bHLH transcription factor with YRPW motif 2)
- ZNF212 (zinc finger protein 212)
- ZNF816 (zinc finger protein 816)
- PTK6 (protein tyrosine kinase 6)
- FOSL1 (FOS like 1, AP-1 transcription factor subunit)
- SLCO4A1 (solute carrier organic anion transporter family member 4A1)
- LYPLA2P1 (LYPLA2 pseudogene 1)
- ACTR8 (actin related protein 8)
- CTAGE9 (CTAGE family member 9)
- CCNT1 (cyclin T1)
- ADM (adrenomedullin)
- GLI3 (GLI family zinc finger 3)
- SLC38A12 (solute carrier family 38 member 12)
- PCOLCE2 (procollagen C-endopeptidase enhancer 2)
- CYP1A1 (cytochrome P450 family 1 subfamily A member 1)
- CTC1 (CST telomere replication complex component 1)
- SCD5 (stearoyl-CoA desaturase 5)
- PAQR6 (progestin and adipoQ receptor family member 6)
- LSM14B (LSM family member 14B)
- CCNO (cyclin O)
- GFOD1 (Gfo/Idh/MocA-like oxidoreductase domain containing 1)
- ACSL4 (acyl-CoA synthetase long chain family member 4)
- SEC61A2 (SEC61 translocon subunit alpha 2)
- UBXN6 (UBX domain protein 6)
- RNF123 (ring finger protein 123)
- CDK5RAP2 (CDK5 regulatory subunit associated protein 2)
- ZNF587 (zinc finger protein 587)
- RFTN1 (raftlin, lipid raft linker 1)
- APOD (apolipoprotein D)
- UBQLN4 (ubiquilin 4)
- TNS2 (tensin 2)
- TTC4 (tetratricopeptide repeat domain 4)
- TNFSF13 (TNF superfamily member 13)
- EIF4ENIF1 (eukaryotic translation initiation factor 4E nuclear import factor 1)
- OXTR (oxytocin receptor)
- CEMIP2 (cell migration inducing hyaluronidase 2)
- FHIP2B (FHF complex subunit HOOK interacting protein 2B)
- URM1 (ubiquitin related modifier 1)
- SYT17 (synaptotagmin 17)
- TRIM5 (tripartite motif containing 5)
- HSD17B11 (hydroxysteroid 17-beta dehydrogenase 11)
- TRAPPC14 (trafficking protein particle complex subunit 14)
- TCTN2 (tectonic family member 2)
- PEX26 (peroxisomal biogenesis factor 26)
- ZNF282 (zinc finger protein 282)
- EGLN3 (egl-9 family hypoxia inducible factor 3)
- CHST10 (carbohydrate sulfotransferase 10)
- SLC35F5 (solute carrier family 35 member F5)
- STX5 (syntaxin 5)
- DGKE (diacylglycerol kinase epsilon)
- FOXRED2 (FAD dependent oxidoreductase domain containing 2)
- CAMKMT (calmodulin-lysine N-methyltransferase)
- ZNF668 (zinc finger protein 668)
- CLIP4 (CAP-Gly domain containing linker protein family member 4)
- PLCXD1 (phosphatidylinositol specific phospholipase C X domain containing 1)
- SIN3B (SIN3 transcription regulator family member B)
- SNAPC2 (small nuclear RNA activating complex polypeptide 2)
- TPST2 (tyrosylprotein sulfotransferase 2)
- ZBTB22 (zinc finger and BTB domain containing 22)
- ZBTB48 (zinc finger and BTB domain containing 48)
- HIRA (histone cell cycle regulator)
- CRABP1 (cellular retinoic acid binding protein 1)
- DDIT3 (DNA damage inducible transcript 3)
- TUBA4A (tubulin alpha 4a)
- DDX6 (DEAD-box helicase 6)
- IRF7 (interferon regulatory factor 7)
- PARD6A (par-6 family cell polarity regulator alpha)
- DIXDC1 (DIX domain containing 1)
- ZDHHC18 (zDHHC palmitoyltransferase 18)
- DCAF17 (DDB1 and CUL4 associated factor 17)
- DFFB (DNA fragmentation factor subunit beta)
- PANK4 (pantothenate kinase 4 (inactive))
- ZNF14 (zinc finger protein 14)
- S100A4 (S100 calcium binding protein A4)
- ORAI3 (ORAI calcium release-activated calcium modulator 3)
- MAFG (MAF bZIP transcription factor G)
- MAP3K6 (mitogen-activated protein kinase kinase kinase 6)
- RPAP2 (RNA polymerase II associated protein 2)
- ZNF611 (zinc finger protein 611)
- ZNF721 (zinc finger protein 721)
- SLC46A3 (solute carrier family 46 member 3)
- ZBED1 (zinc finger BED-type containing 1)
- XRCC3 (X-ray repair cross complementing 3)
- HCFC1 (host cell factor C1)
- RAB11FIP5 (RAB11 family interacting protein 5)
- POLH (DNA polymerase eta)
- TAF15 (TATA-box binding protein associated factor 15)
- LRRC61 (leucine rich repeat containing 61)
- MTMR12 (myotubularin related protein 12)
- SEC22A (SEC22 homolog A, vesicle trafficking protein)
- ANKRD36 (ankyrin repeat domain 36)
- POLR1HASP (POLR1H antisense, pseudogene)
- CHST11 (carbohydrate sulfotransferase 11)
- ARID3B (AT-rich interaction domain 3B)
- SETD1A (SET domain containing 1A, histone lysine methyltransferase)
- CEBPA (CCAAT enhancer binding protein alpha)
